GSE92457 7 V 8 ETHANOL MOUSE
Mus musculus, Enrichr library RummaGEO DrugPerturbations 2025

Study: GSE92457
Set type: genes differentially expressed after treatment with a drug or compound
Resource: https://rummageo.com/

Up-regulated or higher (1387):
Aatk Abca1 Abca2 Abca9 Abcc3 Abcc9 Abcd1 Abhd15 Abhd17b Abhd5 Abi3 Abl1 Acap2 Accs Ace2 Ackr3 Acss1 Actb Adam10 Adam17 Adamts1 Adamtsl1 Adamtsl4 Adap2 Adcy7
Adgre1 Adgre5 Adgrf5 Adgrg1 Adipor1 Adora3 Adrb2 Aff1 Agmo Agps Ahnak Aim2 Akap12 Akap13 Akna Alkbh5 Alox5ap Alpk1 Als2cl Amotl2 Angptl2 Ankfy1 Ankrd13a Ankrd28 Ankrd44
Anln Ano1 Anpep Anxa3 Apbb1ip Apobec1 APOBEC3H Apold1 Appl2 Arap1 Arap3 Arf6 Arfip1 Arhgap17 Arhgap19 Arhgap23 Arhgap27 Arhgap29 Arhgap30 Arhgap31 Arhgap4 Arhgap45 Arhgdib Arhgef1 Arhgef10
Arhgef19 Arhgef40 Arhgef6 Arid5a Arl5c Armc5 Arpc1b Arrdc3 Arsg Arsk Art3 Dok1 Asah1 Aspa Aspn Atad2b Atf3 Atf4 Atf7 Atl3 Atp11a Atp13a4 Atp13a5 Atp1b3 Atp2a3
Atp7b Axl B2m B4galt1 Bag3 Baz1a Bcam Bcan Bcl10 Bcl2l11 Bcl3 Bcl6 Bco2 Bfar Bin1 Bin2 Birc2 Bmf Bmp2k Bnip3l Brd2 Brip1 Btg1 Btg2 Btk
C1qa C1qb C1qc C3ar1 C5ar1 Ca14 Ca2 Cald1 Capn3 Capza1 Card19 Card9 Caskin2 Casp8 Cbfb Cbs Ccdc117 Ccdc141 Ccdc50 Ccdc86 Ccdc88b Ccdc93 Ccn1 Ccnl1 Ccp110
Ccrl2 Cd14 Cd151 Cd164 Cd248 Cd2ap Cd300a Cd33 Cd37 Cd53 Cd68 Cd81 Cd82 Cd83 Cd84 Cd86 Cd9 Cdc42ep1 Cdc42ep4 Cdh23 Cdk2 Cdk6 Cdkn1b Cebpa Cebpb
Cebpd Cecr2 Cep152 Cep350 Cep68 Cep85l Cep97 Cerk Cers2 Cfh Cflar Cgas Cgnl1 Chd1 Chd2 Chd4 Chd7 Chdh Chn2 Chrdl1 Chst3 Cilk1 Clasp2 Clcn5 Clic1
Clk1 Clmn Cln3 Cln5 Cln8 Cmklr1 Cmtm3 Cmtm6 Cmtm7 Cndp2 Cntn2 Cntrl Cobll1 Col11a2 Col27a1 Col4a1 Colec12 Coq10b Coro1b Cotl1 Coxfa4l2 Cp Cpm Cpne3 Cpt1a
Creb3l2 Creb5 Creg1 Crlf3 Crot Crtc2 Cryab Crybb1 Csf1 Csf1r Csf2rb Csf3r Csk Cspg4 Csrnp1 Csrp1 Ctbp2 Ctdsp1 Ctdsp2 Ctnna1 Ctns Ctsa Ctsb Ctsc Ctsd
Ctsh Ctsl Ctss Ctsz Cttnbp2nl Cx3cr1 Cyb561a3 Cyba Cybc1 Cyfip1 Cyp20a1 Cyp27a1 Cysltr1 Cyth3 Cyth4 Daam1 Daam2 Dab2 Daglb Dapp1 Dazap2 Dclre1c Ddit3 Ddx3x Ddx5
Dennd1c Dennd2b Dennd4a Dennd4c Desi1 Dhrs3 Dip2a Dip2b Dll4 Dnaaf9 Dnaja1 Dnajb1 Dnajb2 Dnajc3 Dnase2a Dnm2 Dock1 Dock10 Dock2 Dock5 Dock6 Dock8 Gpt Dpy19l4 Dse
Dusp1 Dusp16 Ebf1 Ebi3 Ecm2 Edem1 Edem2 Edil3 Ednra Eef2k Efcab14 Efhd1 Egflam Egfr Egr1 Ehd2 Ehd4 Eif4a1 Eif4g2 Eif5 Elf1 Elf2 Elf4 Eloa Elovl1
Elovl5 Emcn Eml3 Eng Enpep Enpp2 Enpp4 Entpd1 Entpd2 Eogt Epas1 Epb41l2 Epc1 Epha2 Erap1 Erbb3 Erbin Ermn Ermp1 Errfi1 Esam Esyt1 Erf Ets1 Eva1a
Evi2a Evi2b F11r F13a1 Fa2h Fah Fam107b Fam53b Fam91a1 Fbrs Fbrsl1 Fcer1g FCGR1A Fcgrt Fcho2 Fchsd2 Fcrl2 Fermt2 Fermt3 Fes Fgd2 Fgd3 Fgfr2 Fgfr3 Fhl3
Fhod1 Filip1l Fkbp15 Flcn Fli1 Flii Flt1 Fmnl3 Fnbp1 Fnip2 Folh1 Fos Fosb Foxc1 Foxf2 Foxn3 Frmd4a Frmd4b Frmd8 Frrs1 Fryl FTL Furin Fyb1 Fzd2
Fzd6 Gab1 Gadd45b Gal3st4 Galnt1 Galnt6 Gamt Garem2 Garin4 Garre1 Gatad2a Gatm Gch1 Gdf15 Ggt5 Ggta1 Git2 Gja4 Gjc3 Gjd3 Gla Gli2 Gli3 Glmp Gltp
Glul Gmip Gmnn Gna12 Gna13 Gna15 Gnai2 Gnai3 Gng11 Gnl3 Gns Golm1 Gpam Gpbp1l1 Gper1 Gpld1 Gpr108 Gpr146 Gpr155 Gpr157 Gpr183 Gpr34 Gpr37 Gpr84 Gprc5c
Grin2c Grm3 Grn Gsap Gsdmd Gusb Gxylt1 H3-3B H6pd Hapln2 Havcr2 Hbp1 Hcar2 Hck Hcls1 Hdac1 Heatr5a Heg1 Helz2 Hepacam Herc4 Herpud1 Hes1 Hexa Hexb
Hexim1 Heyl Hfe Hhex Hhip Hic1 Higd1b Hk2 Hk3 Hmcn1 Hmox1 Hnrnpa2b1 Hnrnpf Hnrnph1 Cpd Homer3 Hpgd Hpgds Hpn Hps3 Hps4 Hsd17b11 Hsd17b4 Hspa1a Hspa5
Hspb1 Hspg2 Htra1 Hvcn1 Icam1 Icosl Idua Ier2 Ier3 Ier5 Iffo1 Ifi30 Ifnar1 Ifnar2 Ifngr1 Ifrd1 Igfbp7 Ikzf1 Il10ra Il10rb Il13ra1 Il16 Il17ra Il18 Il1a
Il1b Il1rap Il21r Il33 Il4ra Il6ra Il6st Inpp5d Inppl1 Insc Insig1 Rif1 Iqcn Iqgap1 Irag1 Irak2 Irf1 Irf2bp2 Irf5 Irf8 Itch Itga1 Itga5 Itga6 Itga9
Itgam Itgb1 Itgb2 Itgb5 Itih3 Itm2b Itpkc Itpr2 Itprid2 Itpripl1 Itpripl2 Ivns1abp Jag1 Jak2 Jam3 Jmjd1c Jmjd6 Jpt2 Jun Junb Jund Jup Kank2 Kansl1l Kat2b
Kat6a Kcne4 Kcnj8 Kcnk13 Kcnk6 Kctd12 Kdm3a Kdm3b Kdm6a Kdm6b Kdr Khnyn KIAA0040 KIAA0930 KIAA1755 KIAA1958 Kif13a Klf11 Klf2 Klf3 Klf4 Klf6 Klhl6 Kmt2c Kmt2e
Kmt5c Lacc1 Lag3 Lama2 Lama3 Lama4 Lama5 Lamc1 Lamc3 Lamp1 Lamp2 Lap3 Laptm5 Lats2 Lbh Lbr Lcp2 Ldlrad3 Ldlrap1 Lfng Lgals3bp Lgals8 Lgals9 Lgi3 Lgmn
Lhfpl2 Lima1 Limd1 Lims1 Lipa Lipe Litaf Lpar6 Lpcat2 Lpcat3 Lpp Lpxn Lrba Lrch3 Lrch4 Lrig3 Lrp5 Lrp6 Lrrc25 Lrrc3 Lrrk1 Ltbr Ly86 Ly9 Lyl1
Lyn M6pr Macf1 Maf Mafb Mafk Magt1 Malt1 Maml1 Maml2 Man1c1 Man2b1 Man2b2 Manba Map2k3 Map3k1 Map3k11 Map3k14 Map3k20 Map3k3 Map3k8 Map4k5 Mapkapk2 Mapkapk3 Mast4
Mat2a Mavs Mbnl1 Mboat1 Mcam Mcl1 Mcmbp Mcur1 Med12 Megf10 Mepce Mertk Mex3c Mfge8 Mfng Mfsd2a Mgat4a Mgme1 Mical1 Micall1 Mid1ip1 Mideas Midn Mindy1 Mknk1
Mknk2 Mlph Mlxip Mlxipl Mmp14 Mob1a Mob3a Mob3b Mob3c Mon2 Morc3 Mpg Msn Mag Mtcl2 Mtdh Mtmr10 Mtmr14 Mtmr2 Mtus1 Mvp Mybpc3 Myd88 Myh9 Myl9
Mylip Mylk Myo18b Myo1c Myo1d Myo1f Myo1g Myorg Myrf Naalad2 Naga Naglu Nagpa Nasp Nbas Nbeal2 Ncf1 Ncf2 Ncf4 Nckap1l Nckap5l Ncoa3 Ncoa4 Ndrg1 Nes
Neurl3 Nfam1 Nfat5 Nfatc1 Nfatc3 Nfe2l2 Nfkb1 Nfkb2 Nfkbia Nfkbib Nfkbid Nfkbie Nfkbiz Nfya Nherf1 Nhlrc2 Nhlrc3 Nid1 Ninj1 Nipal4 Nipbl Nkain1 Nkx6-2 Nlrp1a Nlrp3
Nod1 Myc Nos3 Notch1 Notch2 Notch3 Npc1 Npc2 Npepl1 Cnp Nr2f2 Nr3c1 Nr4a1 Tec Nrros Ntn1 Ntsr2 Nuak2 Nucb1 Numa1 Nxf1 Oaf Odc1 Olfml3 Opalin
Orai1 Osbpl11 Osbpl7 Oser1 Osm Osmr Ostf1 Otud7b Otulinl P2rx4 P2rx7 P2ry12 P2ry13 P2ry14 P2ry6 P3h2 P4hb Pabpc1 Pacc1 Pacs2 Padi2 Pak2 Pald1 Pan3 Pag1
Papss1 Parp10 Parp12 Parp4 Parp8 Parp9 Parvg Patl1 Pcdh18 Pcf11 Pcna Pdcd6ip Pde3b Pde4b Pde4c Pde8a Pdgfb Pdgfrb Pdp2 Pear1 Pecam1 Peds1 Pepd Per1 Perp
Pex5l Pfkfb3 Pfkfb4 Pgcka1 Pgd Ggt1 Phc2 Phf23 Phgdh Phldb1 Phldb2 Phlpp1 Phyhd1 Phykpl Picalm Piezo1 Piga Pik3ap1 Pik3c2a Pik3c2b Pik3cd Pik3cg Pik3r1 Pik3r5 Pim1
Pim3 Pip4k2a Pitpnc1 Pkn1 Pkn2 Pla1a Pla2g15 Pla2g4a Plaat3 Plat Plau Plce1 Plcg2 Plcl1 Pld1 Pld2 Pld4 Plek Plekhg1 Plekhg2 Plekhg3 Plekhh1 Plekhh2 Plekho1 Plekho2
Plgrkt Plk3 Pllp Plod1 Plod3 Plp1 Pls1 Plxdc2 Plxnb1 Plxnb2 Plxnb3 Pmaip1 Pnp Pnpla2 Pnpla7 Pnrc1 Pnrc2 Ppcdc Ppfibp2 Ppp1r10 Ppp1r15a Ppp1r15b Ppp1r18 Ppp2r3a Ppp4c
Prcp Prex1 Prkab1 Prkcd Prkd3 Prkx Pros1 Prox1 Prps2 Prpsap1 Prr5l Prrg1 Psat1 Psd4 Ptafr Ptbp1 Ptbp3 Ptch1 Tep1 Ptgs1 Pth1r Ptma Ptp4a1 Ptpn1 Ptpn6
Ptprb Ptprc Pmp22 Pxn Tns1 Qki Rab20 Rab27a Rab31 Rab3il1 Rab43 Rad9a Ralb Ralgds Rap1a Rap1b Rapgef3 Rasa3 Rasa4 Rasal3 Rasgef1b Rasgrp3 Rasl12 Rassf1 Rassf2
Rb1 Rbm39 Rbm7 Rbpms Rc3h1 Rcbtb1 Rcbtb2 Rcsd1 Rdx Reep3 Rel Rela Relb Rem1 Renbp Resf1 Rest Rffl Rgcc Rgl2 Rgma Rgs1 Rgs10 Rgs3 Rgs5
Rhbdf1 Rhbdf2 Rhoa Rhob Rhobtb1 Rhog Rhoh Rhoq Rin2 Rassf4 Rin3 Ripk1 Rnase4 Rnf13 Rnf141 Zfp36 Rnf19b Rnf213 Rnf7 Rnh1 Rnpepl1 Rps27a Rps6ka1 Rrad Rrbp1 Rsu1 Runx1
Ryk S1pr1 S1pr3 S1pr4 Sall1 Sall3 Samhd1 Sash3 Sbno2 Scaf11 Scamp2 Scarb2 Scarf1 Scpep1 Sde2 Sec11c Sec14l5 Sec16a Secisbp2l Selenop Selplg Sema4b Sema4d Sema6a Sema6d
Senp1 Septin10 Septin2 Septin4 Serinc3 Serinc5 Serpine1 Serpinh1 Sertad1 Setd2 Sft2d1 Sft2d2 Sgce Sgk1 Sgpl1 Sgsh Sh2b3 Sh3bp2 Sh3glb1 Sh3tc1 Shc1 Siah2 Sik1 Sipa1 Sirt1
Sirt2 Skap2 Skil Slain1 Slc11a1 Slc12a2 Slc12a4 Slc12a9 Slc13a5 Slc15a2 Slc15a3 Slc15a4 Slc16a1 Slc16a12 Slc19a1 Slc1a5 Slc22a8 Slc25a45 Slc26a1 Slc27a1 Slc29a3 Slc2a1 Slc2a5 Slc30a10 Slc35b2
Slc35f6 Slc37a2 Slc38a11 Slc38a12 Slc38a2 Slc38a3 Slc39a12 Slc3a2 Slc40a1 Slc44a1 Slc44a2 Slc46a3 Slc4a2 Slc5a11 Slc71a2 Slc7a10 Slc8b1 Slc9a9 Slco1c1 Slco2b1 Smad7 Smarcd2 Smo Smox Smpd2 Smtn
Smurf2 Snap23 Sned1 Snx1 Snx18 Snx20 Snx29 Snx30 Snx33 Snx5 Snx6 Snx8 Soat1 Socs3 Socs6 Sod3 Son Sorbs3 Sos2 Sox10 Sp1 Sparc Spart Spata13 Specc1
Sphk2 Spi1 Sppl2a Spry1 Spty2d1 Srgap2 Srgn Srsf2 Srsf3 Ss18 Ssh2 St18 St3gal4 St3gal6 St6gal1 Stab1 Stag2 Stard13 Stard3 Stard9 Stat3 Stat5a Stat6 Sting1 Stk17b
Rp2 Stxbp3 Sun2 Supt20 Susd3 Susd6 Swap70 Syk Syne2 Syngr2 Sypl1 Szrd1 Tab2 Taf7 Tagap Tagln2 Tal1 Tap1 Tap2 Tapbp Tasl Tbc1d10a Tbc1d14 Tbc1d15 Tbc1d2b
Tbc1d5 Tbx2 Tbx3 Tbxa2r Tbxas1 Tcf12 Tcirg1 Tcn2 Tead3 Tent5a Tent5c Tet1 Tfe3 Tfeb Tfpi Tgfa Tgfb1 Tgfbr1 Tgfbr2 Tgfbrap1 Tgif1 Tgif2 Tgm2 Thada Themis2
Thsd1 Ticam1 Ticam2 Tifa Tiparp Tjp1 Tjp2 Tlcd1 Tle3 Tln1 Tlr2 Tlr3 Tlr4 Tlr7 Tlr9 Tmbim1 Tmc6 Tmc7 Tmcc3 Tmed5 Tmed7 Tmem109 Tmem119 Tmem123 Tmem144
Tmem176a Tmem176b Tmem204 Tmem278 Tmem39a Tmem63a Tmem86a Tmem87a Tmem88 Tmod3 Tmpo Tnfaip1 Tnfaip3 Tnfaip8 Tnfaip8l2 Tnfrsf11a Tnfrsf1a Tnfrsf1b Tnfsf18 Tnip2 Tnpo1 Tns2 Tns3 Tnxb Tob1
Tob2 Topors Tor1aip1 Tor1aip2 Tor4a Lcp1 TP53BP2 Tpcn1 Tpm3 Tpm4 Tpp1 Tprn Tpst2 Tra2b Traf6 Tram1 Trem2 Trh Trim25 Trim26 Trim36 Trim47 Triobp Trp53 Trpm7
Tsc22d2 Tsc22d3 Tsc22d4 Tspan14 Tspan15 Tspan2 Ttc28 Ttc7 Ttyh2 Tuba1c Tut7 Txlna Txnip Tyk2 Tyrobp Uap1l1 Uba7 Ubn1 Ucp2 Ugt8a Unc13d Unc5b Unc93b1 Upk1b Usp24
Usp25 Usp54 Usp6nl Utrn Vamp3 Vangl1 Vasp Vav1 Vav2 Vcam1 Vcl Vegfa Vezf1 Vsir Vtn Was Wasf2 WASHC2C Wdfy2 Wdfy4 Wdr81 Wdr91 Wipf1 Wipi1 Wls
Wnk1 Wrn Wsb1 Xpo6 Ythdc1 Zbtb10 Zbtb2 Zbtb39 Zbtb7b Zc3h10 Zc3h11a Zc3h12a Zc3hav1 Zdhhc20 Zeb2 Zfand5 Zfand6 Zfhx3 Zfp217 Zfp36l1 Zfp36l2 Zfp467 Zfp532 Zfp592 Zfp691
Zfp710 Zfp740 Zfyve26 Zkscan17 ZNF221 ZNF292 Znrf2 Zscan29 Zswim4

Down-regulated or lower (1125):
Cacnb3, Pnma8c, Palm3, Unc80, Tbc1d30, Kcnh2, Purb, Prrg3, Large1, Kbtbd11, Epyc, Slc25a22, Cttnbp2, Cers6, Ptprh, Htr4, Sugt1, Chrnb2, Arsi, Pik3r2, Lyrm9, Gabrq, Ap2b1, Gria1, Map7d2,
Flywch1, Ctnna2, Rbfox2, Ghitm, Npy5r, Sv2b, Tenm4, Zfp365, Asns, Btbd1, Bcl11a, Gpm6a, Ank1, Unc13a, Scn1b, Sae1, Baiap2, Grin2b, Armcx4, Tacc2, Trank1, Sptbn4, Kcng3, Rasgef1a, Hcrtr1,
Tmem132b, St3gal2, Aff3, Erich3, Ap2m1, Atp13a2, Mn1, Chga, Pja1, Cstf2, Rps6kl1, Bicdl1, Tnfrsf11b, Homer1, Sez6l, Prkar2b, Hipk4, Creg2, Ap2a1, Vstm2a, Gria2, Cdhr2, Klhl22, Tro, Ablim3,
Nalcn, Ajap1, Ube2ql1, Nrsn1, Cnksr2, Col25a1, Cyb561, Cox6a1, Pitpnm1, Gnb1, Samd12, Usp5, Kif1a, Syn1, Them6, Prrt3, Dio3, Tef, Tcf25, Tmem121b, Rin1, Akt3, Zcchc18, Prkcb, Rusc1,
Slc8a2, Usp13, Rab15, Zdhhc8, Plch2, Spata2l, Dlgap2, Serinc1, Tlcd3b, Frrs1l, Cmip, Adar, Vti1b, Dusp8, Prkar1a, Rundc3a, Ripor2, Entrep2, B4galnt1, Scamp1, Golm2, Mapre3, Ppp3cb, Clstn1, Mdh1,
Rhbdl1, Nrxn3, Ark2c, Zfp523, Armh4, Cox5b, Ttc3, Dcun1d4, Podxl2, Gldn, Hdgfl3, Iqsec2, Reln, Scn3a, Tnni3k, Pitpnm3, Pnma8b, Dact3, Fbxl2, Usp14, Vopp1, Bmerb1, R3hdm2, Srcin1, Chrd,
Map3k13, Pi4ka, Gpr158, Ppp3r1, Mtcl1, Fam219a, Ncs1, Csnk1g2, Septin5, Asic1, Astn1, Slc1a1, Scn2b, Nbea, Cyria, Dnm1l, Fbxl16, Clstn3, Lrrtm1, Zranb2, Ntrk3, Rab40b, Sptb, Tmem198, Dpysl4,
Slitrk3, Dapk1, Klhl34, Srxn1, Scn8a, Gpr137, Pnkd, Ap2a2, Mark1, Ppm1e, Klf14, Usp46, Ahnak2, Cntnap2, Nat8l, Mapk11, Arhgef4, Prkcz, Drp2, Tenm2, Negr1, Kctd17, Dbn1, Atrnl1, Tspoap1,
Kif17, Map9, Dpp10, Rtl6, Fam81a, Klc1, Atp6v1d, Sorcs3, Gpr162, Tcf20, Kcnc4, Ripply2, Tafa5, Mpp2, Zfp827, Kifc2, Sorbs2, Fgf12, Numbl, Map2, Got1, Kcnh8, Elk1, Agap3, Pkhd1l1, Lztr1,
Wsb2, Ogdh, Map1a, Plpp6, Slc26a4, Abcg4, Dlgap3, Rab6a, Ppp2r2b, Aggf1, Htr1f, Nipsnap1, Selenow, Map1b, Egr3, Brinp2, Syt13, Nsmf, Resp18, Macrod2, Cdk14, Pthlh, Shank1, Actr3b, Vgf,
Myt1l, Cnnm1, Maged1, Pygo1, Pfn2, Tmem40, Ptprn, Plekhg5, Snn, Stx1b, Auts2, Sec22c, Rnf11, Ildr2, Prr7, H1f10, Epha5, Ptprn2, Septin3, Arhgef25, Snrpn, Rgs17, Ppfia2, Nap1l5, Fam169a,
Wif1, Gabarapl1, Arhgef9, Shfl, Ube2v1, Adgrb2, G3bp2, Dctn1, Nova2, Arrb1, Selenoi, Dsc2, Med14, B4galt6, Ube3b, Mprip, Ggt7, Mpv17l, Zc3h7b, Arc, Kcnf1, Hapln4, Itsn1, Mmp17, Epn1,
Gpr61, Pcsk1n, Nlk, Trim32, Inpp4a, Kcnh3, Znrf1, Crmp1, Lancl1, Mpped1, Cyp46a1, Miga1, Ppp2r2c, Ccl19, Ccdc87, Mcf2l, Ypel1, Actl6b, Brinp1, Sh2d5, Drosha, Syngr1, Rnf14, Sema4f, Akap11,
Abr, Cox4i1, Cend1, Cacnb2, Pld3, Smarcc2, Ppp1r37, Ociad2, Fat3, Zbtb32, Ank3, Arpp21, Cbarp, Syt1, Plxna2, Atxn1, Lmtk2, Tmem130, Atp6v1g2, Rab6b, Rnf150, Cnih2, Ppp4r4, Camsap3, Nrxn2,
Coxfa4, Brsk1, Strbp, Igsf9b, Neto1, Pdp1, Bap1, Tceal7, Cyp27b1, Arhgap20, Hpcal4, Ankrd45, Gad1, Prkcg, Srrm3, Sntg2, Pebp1, Neurl1a, Tspyl5, Elovl4, Bhlha9, Zfr2, Madd, Olfm1, Pgbd5,
Prickle2, Rnf112, Iqsec3, Cacna1e, Mfn2, Pfkp, Meaf6, Adgrb3, Rbfox1, Erc2, Mboat7, Cds2, Dock3, Gdap1, Slc25a23, Grid1, Gng3, Mpp3, Shank2, Lonrf2, Gfod1, Hspa12a, Atp6v0e2, Rab3a, Slc28a1,
Mtch1, Nlgn3, Itprid1, Dlg3, Gabrg2, Calm2, Sncb, Maneal, Mapk1, Insyn1, Kcnab2, Fam234b, Nudt3, Prrt1, Diras1, Homer2, Kcnj11, Sh3rf1, Rnf217, Osbpl5, Hook1, Eef1a2, Smim13, Kcnmb2, Cdk5r2,
Napb, Sptbn1, Ajm1, Trim37, Alkal2, Cbx6, Synpo, Atp8b2, Itfg1, Lzts1, Bltp3b, Arhgap33, Adam22, Srpk2, Cep19, Lrrc26, Frmpd3, Cep170b, Ndrg3, Lrp11, Dgkb, Psd, Nalf1, Tubb3, C2cd2l,
Rnf157, Pnma8a, Atp6v0a1, Slc6a4, Tsc22d1, Dynll2, Sult4a1, Slitrk5, Serpini1, Arhgef3, Ddx25, Thy1, Camk2b, Dgkh, Reep1, Dzip1, Camta1, Grik5, Myo5a, Elapor1, Stk32c, Rasgrp1, Oxr1, Adgrl3, Ergic1,
Lin7b, Xkr4, Mrtfb, Chd5, Cacnb1, Arpp19, Ntm, Fbxl18, Phyhip, Hectd4, Ccdc92, Irgq, Faim2, Kcnj3, Ryr2, Btbd8, Wnk3, Vamp2, Fbxo34, Myh10, Klc2, Tmem191, Herc3, Mapk9, Cinp,
Wscd2, Atp2b4, Kcnb1, Grik2, Tnr, Scg5, Megf8, Nyap1, Dlgap4, Nefm, Atcay, Slc16a14, Cacna2d1, 6430548M08Rik, Dcaf7, Slit3, Mllt11, Cdsn, Aco2, Dmrt2, Lrfn1, Fam171a2, Med24, Aak1, Map6,
Ccdc85c, Tmem240, Prkce, Sel1l3, Caln1, Ppm1a, Itpr1, Ldoc1, Opcml, Nceh1, Ndfip1, Ube2o, Mapk10, Trak2, Slitrk1, Ywhag, Rnft2, Tmem179, Lynx1, Lnx1, Sprn, Elfn1, Nckap1, Grin2d, Sstr3,
Akap6, Sema6b, Amph, Ttc7b, Tmem151b, Nicn1, Atp9a, Nell2, Lingo1, Enpp5, Nefl, Psd3, Clasp1, Lmtk3, Ccdc85b, Plppr2, Celf4, Nkiras1, Tmem121, F12, Spock2, Gba2, Sfxn3, Neurl1b, Ttbk2,
Shc2, Atp1a3, Bbs1, Tle5, Zmat3, Celsr2, Rbfox3, Extl2, Castor2, Cntnap1, Prkaca, Fbxl19, Camkk2, Ypel4, Epb41l1, Mtfp1, Me3, Ap3b2, Ssx2ip, Lrrn2, Jph4, Kif3a, Rell2, Anapc2, Dipk1b,
B3gat1, B4galnt4, Dync1i1, Fbxo41, Wnt2, Spns1, Ankrd33b, Cadps, Dnm1, Robo2, Tmem59l, Sobp, Scn2a, Gabra1, Wasf1, Shank3, Napg, Rab11fip4, Pigq, Zmiz2, Scn3b, Nap1l1, Cyp19a1, Cox6b1, Ccdc188,
Prxl2b, Zbtb47, Ptk2b, Lrrc7, Grm5, Rad51ap2, Slc4a10, Aktip, Gpr27, Atp5f1d, Kalrn, Gas2l1, Usp33, Calm1, Tspan13, Ripor1, Abhd17a, Tomm20, Tpm1, Nol6, Ppp1r7, St8sia5, Atp6v1b2, Mmd, Gsg1l,
Speg, Atp2b1, Syngap1, Tomm70a, Ywhab, Tmco5a, Slc12a5, Cacna1g, Scrt1, Sptan1, Atp5if1, Jph3, Slc6a17, Ca11, Sptssb, Golga7b, Adarb1, Ccdc38, Svop, Agtpbp1, Snca, Asphd2, Lrrtm3, Dclk3, Gprin1,
Nexmif, Tmem38a, Pitpna, Rnf208, Slc17a7, Ttc19, Rapgefl1, Camkv, Myef2, Wnt1, Syt7, Kcnma1, Abi2, Zdbf2, Slc4a3, Slc45a1, Gramd1b, Synj1, Ctxn1, Vps41, Pitpnm2, Tmem8b, Panx2, Ubqln4, Anks1b,
Lzts3, Cdk17, Socs7, Acap3, Mast2, Rims1, Ccdc149, Rangap1, Nptn, Tub, Mtcl3, Dnajc6, Pcsk1, Slco4c1, Rims4, Dnajc5, Cacna1i, Gabbr1, Syt5, Plec, Atp2b3, Ppp1r9a, Lpcat4, Fam131a, Pcmt1,
Gpr12, Zfp106, Lgi2, Sphkap, Chn1, Kcnq3, Gria3, Suds3, Ndrg4, Usp20, Prrc2b, Ncdn, Zwint, Copg1, Nat14, Slc6a15, Kcnd2, Tmem271rt, Plcb1, Wdr17, Celf3, Tusc3, Cdk5r1, Actn1, Dmtn,
Arrb2, Smpd3, Disp2, Retreg2, Pcdh1, Lrrc73, Dgkz, Slc2a3, Sh3rf3, Pcdhgc4, Matr3, Pkm, Dlg4, Gjd3, Lrrc24, Cnga4, Syngr3, Nrg3, Reep2, Mllt6, Cpt1c, Klhl3, Rap1gap2, Sod2, Ptpn5,
Tmem25, Fzd3, Vdac1, Tnk2, Gdap1l1, Rab3c, Atp1b1, Arhgef7, Necap1, Prkag2, Apba1, Plekhb2, Git1, Adam11, Ppp2r1a, Dok6, Npdc1, Parp6, Dpf1, Kcnt1, Gjd2, Sgtb, Habp4, Sms, Arf3,
Unc5a, Fam174b, Gprasp1, Cx3cl1, Adgrb1, Cacng7, Chst1, Cmtm4, Adgrl1, Nsg2, Map3k10, Fam131c, Rap2b, Cacna1a, Hpca, Fhip1b, Slc4a8, Fam8a1, Adam23, Ablim2, Smarca1, Etnk1, Atp2a2, Magee1, Bsn, Igsf8,
Grin1, Upp2, Mapk8ip2, Wdr13, Kcnc1, Ccl27a, Map3k12, Tln2, Cdk16, Tmem181a, Sgip1, Cap2, Extl1, Dzank1, Abhd8, Stac, Fbxw7, Atp6v1h, Phactr1, Calm3, Ppm1l, Pcdha5, Lrrc4c, Bex2, Slc24a3,
Cplx2, Nt5c1a, Gal3st3, Snph, Slc2a13, Dzip3, Dtx1, Matk, Nmnat2, Ptprt, Shf, Rragd, Atxn7l3, Adcy2, Chrm1, Pbx1, Kcnd3, Vapb, Celf5, Lhfpl4, R3hdm4, Syp, Atl1, Pclo, Tmem132d,
Ap1ar, Ddx24, Prdx5, St6galnac6, Vwa5b2, Cadm3, Pcdhac2, Dnal1, Chd3, Mturn, Kcnq2, Ptprs, Tspan5, Lct, Pgrmc1, Ppp3ca, Arhgap44, Fgf13, Sipa1l1, Mib1, Tspyl4, Slc25a14, Cntn1, Agap2, Sacs,
Gas7, Slc22a17, Celf2, Uchl1, Stxbp1, Syn2, Itpka, Sgsm2, Zfyve28, Hap1, Phf24, Snap47, L1cam, Ociad1, Cyld, Rtn3, Brsk2, Cmtr1, Gnas, C1ql3, Oscar, Dnajb5, Mast1, Dnajc27, Cox8a,
Socs5, Rad21l, Fbxo31, Pcnx2, Spryd3, Scn1a, Rasgrf1, Jakmip1, Ap3m2, Olfm2, Lratd1, Slitrk4, Elfn2, Pdzd4, Cacnb4, Acvr1b, Cyfip2, Cwh43, Meis2, Kifap3, Ndufb9, Bri3bp, Capn1, Gnb5, Gabra4,
Rnf227, Cacna1b, Thra, D630045J12Rik, Entrep3, Cacng8, Exoc2, Rtn1, B4galt2, Kif3c, Ctxn2, Htr3a, Rimbp2, Gabrb3, Gpr22, Faxc, Ndufa13, Nedd4l, Arhgap35, Fkbp3, Plekha6, Rrp1, Flot2, Asic2, Begain,
Hk1, Icam5, Pacsin1, Grm1, Ap1s1, Chpf, Palm, Krt73, Ppp1r12b, Zfr, Dmxl2, Ly6h, Cntnap3, Cacng6, Pianp, C1qtnf4, Akain1, Kif5a, Stum, Cox6c, Ppp1r9b, R3hdm1, Tesk1, Ppfia3, Xirp2,
Syt16, Akap5, Slc38a1, Cpne5, Nsg1, Actr1b, Pip4k2c, Pink1, Pdxp, Trak1, Reps2, Add2, Dip2c, Gnl1, Srgap3, Prepl, Pth2r, Wdr47, Fam135b, Pcsk2, Stard10, Cd200, Srrm4, Syt4, Fndc10,
Unc79, Snap91, Sptbn2, Serp2, Trim46, Hras, Nlgn2, Pheta2, Shisa7, Itgbl1, Smim18, Gria4, Tcaf1, Stau2, Got2, Spop, Josd1, Tmtc1, Plxnc1, Slc27a2, Wipf3, LOC728392, Hivep2, Fem1b, Lgi1,
Trim44, Rnf10, Nfe2l1, Dmc1, Ilrun, Rhbdd2, Kif5b, Nrcam, Ctnnd2, Tas1r1, Cabp1, St3gal5, Sv2a, Stmn2, Mtmr7, Rufy3, Dlgap1, Nsf, Azin2, Rgs11, Idh3a, Syt3, Atp2b2, Pcdha1, Otud7a,
Crtc1, Nutm1, Apba2, Osbpl6, Ica1, Tnpo2, Dpp6, Eno2, Pde2a, Gpr85, Pja2, Gnl3l, Lrp3, Trp53i11, Scrn1, Kcnc3, Nptxr, Cplx1, Usp29, Nmt2, Csmd2, Ids, Trerf1, Fam78b, Ppp1r13b,
Trpv6, Cdkl5, Dgke, Ndufb8, Kif5c, Rhobtb2, Scamp5, Ahi1, Faah, Rgs7bp, Crhbp, Rabl6, Ngef, Rnf187, Dleu7, Cenpb, Rasl10b, Cit, Morn4, Tpi1, Impdh1, Stmn3, Trnp1
